Bisphenol A 6623 mouse GSE4650 sample 3575
Mus musculus, Enrichr library Drug Perturbations from GEO

Study: GSE4650
Set type: genes differentially expressed after treatment with a drug or compound
Resource: http://www.ncbi.nlm.nih.gov/geo/

Up-regulated or higher (225):
2610005L07Rik, 4921524J17Rik, 6820431F20Rik, Aars1, Aatf, Acly, Actg1, Anp32b, Asns, Atf3, Atf4, Atp6v1c1, Azin1, Baiap2l1, Brd2, Brix1, Btg1, C1qbp, Cbx4, Ccnl1, Cdc16, Cdc5l, Cdkn2b, Cebpb, Cggbp1,
Chac1, Cited2, Clic4, Clk4, Cltc, Ctsd, Cxcl10, Cyb5r1, Cyp51, Dcaf13, Ddit3, Ddit4, Ddx50, Drg2, Dtwd1, Eef1a1, Egr1, Eif1, Eif2s2, Eif3a, Eif3c, Eif3d, Eif4a2, Eif4ebp1, Eif5,
Elovl5, Erdr1x, Errfi1, Ets2, Fasn, Fdft1, Fdps, Fos, Fth1, Ftl1, Gadd45a, Gadd45b, Gadd45g, Gars1, Gas5, Ggnbp2, Ghitm, Gm10335, Gm13363, Gm7334, Gm8225, Gpbp1, H1f0, H1f2, H2ac23,
H2bc13, H2bc4, H3c14, H3f3b, H4c3, Hax1, Herpud1, Hmga1b, Hmgcs1, Hmox1, Hnrnpc, Hnrnpdl, Hnrnph1, Hspa1b, Hspa5, Hspa8, Hsph1, Idi1, Ier2, Ier5l, Ifrd1, Ipo7, Ivns1abp, Jdp2, Jun,
Katna1, Klf10, LOC100044627, LOC100503055, LOC630855, Lonp1, Lss, Maff, Mdfic, Mdm2, Med10, Msmo1, Mt1, Mt2, Mthfd2, Mvd, Nars1, Ndel1, Ndrg1, Neat1, Nfil3, Nfkbia, Ngdn, Noct, Myc,
Nop14, Nop56, Npm1, Nupr1, Odc1, Oser1, Osgin1, Paip2b, Pcyt2, Phax, Phlda1, Picalm, Pim3, Plk2, Pmvk, Pold2, Polr2c, Polr2j, Ppp1r15a, Prkrip1, Prpsap2, Psph, Ptgs2, Ptma, Puf60,
Rabggtb, Rack1, Rae1, Rars1, Rchy1, Rhot1, Rnps1, Rpl10a, Rpl13, Rpl19, Rpl22l1, Rpl23, Rpl23a, Rpl26, Rpl3, Rpl34, Rpl35a, Rpl39, Rpl4, Rpl5, Rpl8, Rplp0, Rplp1, Rplp2, Rps18-ps6,
Rps2, Rps23, Rps27a, Rps3a1, Rps5, Rps6-ps4, Rras2, Rsl1d1, Rsrc2, Sars1, Sc5d, Scd1, Scd2, Sf3b3, Sirt1, Slc20a1, Slc25a33, Slc3a2, Slc7a5, Smc4, Snhg1, Snhg5, Snhg6, Sprr1a, Sqle,
Sqstm1, Srp54a, Srsf11, Srsf4, Srsf7, Stard4, Supt5, Tars1, Tdp2, Tex10, Tfg, Tiparp, Tpt1, Tra2b, Trib3, Trim59, Ttc1, Txnip, Ubb-ps, Ubc, Uba52, Vegfa, Zcchc7, Zfand2a, Zfp622

Down-regulated or lower (375):
Tapbp, Ugt1a10, Gm3150, Rnaseh2c, Rps15a, Glyr1, Lamp2, Ccn2, Ubr5, LOC100045848, Dbi, Gstp1, Dynlrb1, Acot13, Cd151, Coxfa4, Tpm4, Gmnn, Ermp1, Rbx1, Hacd3, Tkt, Tpp1, Ppib, S100a6,
Spcs3, Cnih4, Sfrp2, Serinc3, Ctbp1, Ephx1, Ndufb10, Gng5, Capns1, Ifitm2, Idh1, Dstn, Vcp, Mrps18c, Copz1, Cdc42, Stmn1, Tmem176b, Psme1, Slc25a39, Akr1a1, Ndufb7, Atox1, Mcl1, H3f5,
Rpl28, Fis1, Ndufb4, Psma5, Naca, Eif4a1, Ccng1, Tk1, Dusp1, Atp5mc1, Hmgb3, Amd1, Arid2, Dynlt1a, Pcna, Hadh, Znhit1, Cox7a2, Pgrmc1, Chchd2l2, Timm8b, Fam120a, Sec61b, Akr1b8, Paics,
Ost4, Ywhah, F2r, Maoa, Rpl21, Cdk4, GM3601, Arpc3, Lrrc58, Vamp8, Psma2, Rpl17-ps9, Cfl1, Micos13, Naa38, Selenop, Hmgb1, Wdr6, Magoh, Ier3, Gpx4, Pcolce, Thbs1, Anxa1, Rrm2,
Olfml2b, Timp2, Srebf1, Chchd10, Mknk2, Gabarap, Tcf19, Tubb5, Atp5mj, Calr, Gpx8, Cks2, Eef1g, Skp1, Aifm1, Psmb4, Mrpl18, G3bp2, Clic1, Rhoq, Pgam1, Oaz1, Micos10, Cdk16, Cbx6,
Ndufa7, Hint1, Lgals9, Hnrnpa3, Rhob, Phb1, Cox6c, Pgk1, Myl6, Ndufa11, Tle5, Ndufb3, Dap, Gm12481, Pkm, Trrap, Rpl38, Ran, Pfn2, Cdc123, Rrm1, Me1, Polr2l, Psmb3, Sox4,
Ppp2r1a, Gm2710, Cyb5a, Rnf10, Dazap2, Marcksl1, Anxa5, LOC100504949, Ppp1cc, Fau, Eno1b, Rbm3, Mgst1, Tcp1, Oaz1-ps, Pdia3, Serinc1, Nutf2, Mdh2, Cxcl12, Atp5po, Elob, Tmbim6, Gm5526, Tmsb4x,
Tinagl1, Reep3, Ssr3, Igf2r, Cnn3, Ctsa, Tpi1, Snrpd2, Ndufb11, Sdhb, Trappc1, Tomm6, S100a11, Gsn, H3f3a, Gm12191, Ddx39b, Arl6ip5, Dcn, Pfn1, Fkbp2, Fscn1, Ddah2, Pabpn1, Laptm4a,
Swi5, Bud31, Bloc1s1, Cnot6, Atp6ap2, Pomp, Ctla2a, Psap, Snf8, Tmem147, LOC100505088, Ppp1ca, Mrfap1, Gm16374, Gba1, Cd81, Ndufa1, Ndufc2, Chmp5, Limd2, Mrps21, Kpna2, Ndufa13, Clu, Romo1,
Atp5if1, Chchd2, Psme4, Atp5mf, Flna, Slc38a2, Nhp2, Mdh1, Tmed2, Got2, Marcks, Myl12b, Myh9, Tmem98, Atp5pd, Srsf1, Ifi30, Pgls, Cd9, Gstm1, Rpl36al, Zmpste24, Col3a1, Cst3, Mat2a,
E430024C06RIK, Tsen34, Serpinb6a, Cd24a, Calm2, Emp3, Rpl11, Bsg, Sec61g, Adgra3, Mprip, B230219D22Rik, Col6a1, H2az2, Rpl7a, Ndufs8, Sparc, Atp5me, Rpl24, Gm13430, Lasp1, Atp6v0e, Mxra8, Supt4b, Cdk1,
Gm10221, Ndufa9, Psmb6, Cdk2ap1, S100a10, Tma7, Mbnl1, Ufc1, Bcap31, GM19558, Enpp5, Sdf2, Psmd13, Cbfb, Tax1bp3, Polr2b, Prdx1, Tceal9, Bicc1, B2m, Tm4sf1, Npepps, Atp5pf, Casp6, Rtn4,
Ecm1, Nptn, Uqcrh, Txn1, Rnf145, Mfge8, Gm5805, G6pd2, Rpl37a, Jpt1, Mif, Itm2b, Higd2a, Dennd5a, Ndufa3, Gapdh, Pttg1, Dnaja1, Rpl22, Ccnd2, S100a4, Eid1, Uqcrb, Ndufa2, Hmgn2-ps1,
Rpl27a, Tuba1b, Abhd17a, Gusb, Aldh1a1, Eif5a, Tuba1a, Ldha, Atp5f1d, Cycs, Wsb2, Tmem165, Cstb, Ywhaq, Man2a1, Cox6b1, Ywhaz, Gm6788, Sumo2, Ndufb8, Arl6ip1, Epdr1, Akr1cl, G6pdx, Aprt,
Srsf5, Nedd4, Fstl1, Morf4l2, Nme2, Grn, Prdx2, F11r, Anapc5, Plxnb2, Ndufc1, Tmsb10, Uqcr11, Nop10, Rpl10, Atp5mc3, Brip1os, Arhgdia, Rpl27, Cox5a, Marchf6, Atp5f1b, Col4a1, Cox19, Erh
